# SLA

Organism: Homo sapiens
Source: Harmonizome dataset LINCS L1000 CMAP CRISPR Knockout Consensus Signatures
Set type: gene perturbation
Association: gene-gene associations by differential expression of gene A following perturbation of gene B
Measurement: gene expression by L1000 assay

Src-like-adaptor.  (NCBI Entrez Gene Database, 6503)

Increased expression (250):
MAP7, SCGB2A1, TM9SF3, AMIGO2, SCGB1D2, VNN1, ZDHHC6, XIC, DKK1, SCGB2A2, GABRP, TIMM22, TXNIP, PDCD4, IL1R1, GAPDH, PROM1, NAT1, MAMLD1, GATA6, SULT1C2, PRG2, SERPINE2, TM4SF4, CTBP2,
ELF5, PAPSS2, NDUFB8, SERPINA5, SFRP1, E2F2, IER5, PERP, KRT23, BTG1, FBLN5, HMGCS2, SLC38A1, SORBS2, ARHGAP29, TSPAN8, NOTCH2NLA, RFTN1, ABLIM1, CCL19, GSTP1, CNOT4, SPINK1, TOB1, SHOC2,
SRPX, PTK2, TFPI2, IFIT3, AZGP1, CLU, ZNF721, ECM1, TNIP1, IKBKE, CCL20, PPP1R3C, CGA, NFASC, TUFT1, NVL, ACSL5, ESR1, VAMP8, EEF1D, GGCT, CRYAB, RRAGD, CYBA, IFI27,
SYNE1, DIO1, IL20RA, MAOB, DPP4, NFATC3, CD52, PAWR, PTHLH, DAB2, TNFRSF10B, SCRG1, MBL2, GSTM3, SLC39A8, NPR3, ELF1, CRISP3, PHF20, DAAM1, SLC20A1, VTCN1, SERPINA1, RUNX1, CCL21,
PYCARD, PDZD8, LGALS4, HELLS, ARHGEF12, XPNPEP1, KARS1, ZNF160, C7, TCN1, APOD, KANK1, ERLIN1, MRPS16, BLNK, HSD17B2, SEC61A1, MATN2, CXCL5, CRYBG3, CFH, ISG20, DDAH1, COLEC11, PSMB8,
GOLGA8H, IFIT1, STK26, RRAD, PDZK1IP1, PDZK1, STK10, GPX3, BUB3, ECHS1, KHDRBS3, NT5E, ALCAM, FGFR1, LGALS3BP, BBX, RPS27L, TMC5, PLAAT3, EGR1, TRIM14, RBPMS, CRYBG1, PELI1, AOX1,
ADCY9, MCAM, MFAP3L, MYBL1, THBS1, FOXL2, WWC1, NR2F2, MX1, IL15, CDKN1A, ENPP1, VPS13A, SAMD4A, GGT1, STAT1, CRP, TFF2, HAUS2, DAPP1, HSPB8, SOX9, IRS1, MAP3K5, BICD1,
MYO6, GSTA1, IRX5, ADRA2A, ADD3, FYN, ANXA10, RND3, ALDH1A1, CYP3A5, PLA1A, DEGS1, ALDH8A1, HS3ST3A1, HERC6, RAP2A, CPM, CYTL1, OSR2, EDF1, ALDOB, ZBTB38, INTS6, HSPA1A, CCN2,
BICC1, AP1M2, KRT14, MMP7, PLA2G4C, EN1, RAB21, EHD1, ING3, CCDC198, RPS14P3, ATP8B1, TGFA, TWNK, UROS, SLC44A4, UPP1, STON1, UBE2D3, FBXO11, CAVIN1, PAH, ABCA12, PIK3IP1, CYP2C18,
ATP5IF1, SORBS3, PSCA, SLC26A2, IFIT5, ITGAV, PLEKHS1, PAEP, KCNJ16, SFXN3, TRIM8, SLC13A1, CPS1, CTSC, VPREB3, NAP1L1, ZNF611, EIF6, CSRP2, WAPL, PSMB9, SLC3A1, WWTR1, HS3ST1, PEG3

Decreased expression (249):
SYNGR3, RPS4Y1, SIRT3, DNMT3A, MAGEA3, S100A9, ENO2, GLUL, S100A8, COLEC12, PLBD1, KDM5D, CA2, PLCB1, CHKB, C5AR1, EMP1, PGGHG, MCOLN1, SELENBP1, UCHL1, PCP4, GNAS, FBLN1, PGD,
NRN1, SELENOP, PI3, GGH, EIF1AY, SLC6A8, NELL2, TPM4, MNDA, A2M, FCER1G, SNX10, CD99, MMD, LDB2, SLC16A1, SPRR1B, IL1RN, POSTN, VSNL1, HACD3, IFITM1, JCHAIN, IL2RB, SLC25A14,
LAPTM5, SPARC, GSPT1, EGFL6, FCGBP, CNN3, POLG2, CHST2, LAMA4, MMP12, ALDH3A2, EPHB2, PRKCB, SOX11, ITGA6, CRABP2, MAPK1, CD93, ASS1, GJA1, DMXL2, LMO3, FLOT1, ENTPD1, CD53,
MPP1, CBS, DEAF1, SAMSN1, LEF1, LOX, S100A7, RNASE6, RGCC, CAPZB, HCLS1, MLF1, GLOD4, ASAP1, KCNJ2, SPON1, FN1, ST6GAL1, PRAME, PKIA, FCGR2A, RIMS3, IVNS1ABP, AUH, ASPN,
FOSL2, TIMP3, TMOD1, CS, CLEC7A, DCHS1, GDE1, SPOCK2, FKBP1B, IGFBP5, TMEM230, CCL4, NNT, RNF130, SLC4A1, CCL14, BCAT2, KLF7, FABP4, ITGB2, ARID4A, ASNS, NCF2, SPINK5, GABRE,
PRKDC, ALAS2, SELENOT, NETO2, CD14, TSPAN7, NFE2L2, FLT1, SSBP3, MS4A4A, DHRS3, SPARCL1, G6PD, SLA, SNCA, SERPINB8, ALDH1A2, MDK, LY6D, TREM1, MAGEA12, PSAT1, PKM, ARID1A, SIGIRR,
MEX3D, RBBP4, SLIT2, CLDND1, EXTL2, RAPSN, IFITM3, CNTNAP2, ITGAM, RNH1, NEO1, MARCKSL1, ADORA2B, SERPINF1, FGFR3, LGR5, NMU, GABBR1, FOXG1, CHN1, SCNN1A, CCR7, RGS1, DDX3Y, FADS1,
CYBB, NREP, CTSK, DDAH2, TPBG, SCAMP1, BAG2, PLTP, CD9, PMP22, YWHAH, MAN2A1, SEMA4C, GNA13, MAPK14, USP34, NPEPPS, NOTCH3, F13A1, ATP2B4, PRDX2, ITM2A, S1PR1, STEAP1, ZNF195,
PDE3B, MAGEA4, MREG, BLVRB, HILPDA, SPRR3, COL6A3, HCK, PI4KA, KIF1B, FASN, ARPP19, CASP2, ACAT2, RERE, TMEM135, NBL1, MARCHF2, SIAH2, APOLD1, GPR183, STC2, TAF9B, FLI1, TLN1,
COL6A1, CA11, GPC3, ISYNA1, KRT6A, KANK2, COL18A1, MMP13, TYROBP, STMN2, CSRP3, RALB, WDR48, RAD23B, NEK7, AK5, COL5A1, ITM2C, FCGR2B, RCN2, HNRNPL, NDN, KRT13, CX3CR1

Link: https://ncbi.nlm.nih.gov/gene/6503
